AK-54059
Homo sapiens, Enrichr library Proteomics Drug Atlas 2023

Set type: proteins whose abundance changes after treatment with a compound
Resource: https://www.nature.com/articles/s41587-022-01539-0

Up-regulated or higher (147):
- ADGRF1 (adhesion G protein-coupled receptor F1)
- ADIRF (adipogenesis regulatory factor)
- ALDH1A2 (aldehyde dehydrogenase 1 family member A2)
- ANAPC16 (anaphase promoting complex subunit 16)
- APEX2 (apurinic/apyrimidinic endodeoxyribonuclease 2)
- ARL6IP6 (ARF like GTPase 6 interacting protein 6)
- ATP5F1D (ATP synthase F1 subunit delta)
- ATP6V0D1 (ATPase H+ transporting V0 subunit d1)
- BID (BH3 interacting domain death agonist)
- BRK1 (BRICK1 subunit of SCAR/WAVE actin nucleating complex)
- CALM2 (calmodulin 2)
- CAPNS1 (calpain small subunit 1)
- CCDC102A (coiled-coil domain containing 102A)
- CD99 (CD99 molecule (Xg blood group))
- CDC26 (cell division cycle 26)
- CDK10 (cyclin dependent kinase 10)
- CELSR2 (cadherin EGF LAG seven-pass G-type receptor 2)
- CFAP97 (cilia and flagella associated protein 97)
- CKS2 (CDC28 protein kinase regulatory subunit 2)
- COA4 (cytochrome c oxidase assembly factor 4 homolog)
- COMMD6 (COMM domain containing 6)
- COMMD8 (COMM domain containing 8)
- COPS4 (COP9 signalosome subunit 4)
- COPS8 (COP9 signalosome subunit 8)
- COX5B (cytochrome c oxidase subunit 5B)
- COX7A2 (cytochrome c oxidase subunit 7A2)
- COXFA4 (cytochrome c oxidase associated subunit FA4)
- CSTF2 (cleavage stimulation factor subunit 2)
- CTTNBP2 (cortactin binding protein 2)
- CYBA (cytochrome b-245 alpha chain)
- CYP2U1 (cytochrome P450 family 2 subfamily U member 1)
- DBI (diazepam binding inhibitor, acyl-CoA binding protein)
- DCTPP1 (dCTP pyrophosphatase 1)
- DDT (D-dopachrome tautomerase)
- DDTL (D-dopachrome tautomerase like)
- DIABLO (diablo IAP-binding mitochondrial protein)
- DIP2C (DIP2 acetate--CoA ligase C (putative))
- DOHH (deoxyhypusine hydroxylase)
- DST (dystonin)
- E2F2 (E2F transcription factor 2)
- EGFR (epidermal growth factor receptor)
- EIF3K (eukaryotic translation initiation factor 3 subunit K)
- ELK3 (ETS transcription factor ELK3)
- ELOB (elongin B)
- ERBB3 (erb-b2 receptor tyrosine kinase 3)
- FAAH (fatty acid amide hydrolase)
- FBXL14 (F-box and leucine rich repeat protein 14)
- FBXO17 (F-box protein 17)
- FCSK (fucose kinase)
- GINS4 (GINS complex subunit 4)
- GLO1 (glyoxalase I)
- GPAM (glycerol-3-phosphate acyltransferase, mitochondrial)
- GPSM2 (G protein signaling modulator 2)
- GTSF1 (gametocyte specific factor 1)
- H1-0 (H1.0 linker histone)
- H1-2 (H1.2 linker histone, cluster member)
- HEBP2 (heme binding protein 2)
- HMGXB3 (HMG-box containing 3)
- HOXB4 (homeobox B4)
- HSPB1 (heat shock protein family B (small) member 1)
- ISCA2 (iron-sulfur cluster assembly 2)
- KIRREL1 (kirre like nephrin family adhesion molecule 1)
- KMT2E (lysine methyltransferase 2E (inactive))
- LGALS1 (galectin 1)
- LRP4 (LDL receptor related protein 4)
- LSM8 (LSM8 homolog, U6 small nuclear RNA associated)
- LYPLA2 (lysophospholipase 2)
- MAP3K5 (mitogen-activated protein kinase kinase kinase 5)
- MBOAT2 (membrane bound glycerophospholipid O-acyltransferase 2)
- MCM9 (minichromosome maintenance 9 homologous recombination repair factor)
- MED12L (mediator complex subunit 12L)
- MED29 (mediator complex subunit 29)
- MED7 (mediator complex subunit 7)
- MIF (macrophage migration inhibitory factor)
- MRPL34 (mitochondrial ribosomal protein L34)
- MSMO1 (methylsterol monooxygenase 1)
- MTPN (myotrophin)
- MYL6 (myosin light chain 6)
- MYZAP (myocardial zonula adherens protein)
- MZT2B (mitotic spindle organizing protein 2B)
- NAXE (NAD(P)HX epimerase)
- NDUFA3 (NADH:ubiquinone oxidoreductase subunit A3)
- NLGN2 (neuroligin 2)
- NPC2 (NPC intracellular cholesterol transporter 2)
- OTULINL (OTU deubiquitinase with linear linkage specificity like)
- PAFAH1B3 (platelet activating factor acetylhydrolase 1b catalytic subunit 3)
- PCNP (PEST proteolytic signal containing nuclear protein)
- PCSK9 (proprotein convertase subtilisin/kexin type 9)
- PDE4B (phosphodiesterase 4B)
- PET117 (PET117 cytochrome c oxidase chaperone)
- PFDN1 (prefoldin subunit 1)
- PFDN4 (prefoldin subunit 4)
- PFDN5 (prefoldin subunit 5)
- PFDN6 (prefoldin subunit 6)
- PGLS (6-phosphogluconolactonase)
- PIGU (phosphatidylinositol glycan anchor biosynthesis class U)
- PIH1D1 (PIH1 domain containing 1)
- PMF1 (polyamine modulated factor 1)
- PXK (PX domain containing serine/threonine kinase like)
- RAC2 (Rac family small GTPase 2)
- RAD23A (RAD23 nucleotide excision repair protein A)
- RAD54L (RAD54 like)
- RELL1 (RELT like 1)
- RNASEH2C (ribonuclease H2 subunit C)
- RNF220 (ring finger protein 220)
- RNF6 (ring finger protein 6)
- RPE (ribulose-5-phosphate-3-epimerase)
- RPL36A (ribosomal protein L36a)
- RPLP2 (ribosomal protein lateral stalk subunit P2)
- S100A6 (S100 calcium binding protein A6)
- SAMD12 (sterile alpha motif domain containing 12)
- SF1 (splicing factor 1)
- SF3B5 (splicing factor 3b subunit 5)
- SMAD2 (SMAD family member 2)
- SMIM12 (small integral membrane protein 12)
- SPATS2L (spermatogenesis associated serine rich 2 like)
- SRCIN1 (SRC kinase signaling inhibitor 1)
- SRI (sorcin)
- TIMCC (TIM double twin CX3C motif chaperone)
- TIMM9 (translocase of inner mitochondrial membrane 9)
- TLCD3A (TLC domain containing 3A)
- TMEM64 (transmembrane protein 64)
- TMEM97 (transmembrane protein 97)
- TNNC2 (troponin C2, fast skeletal type)
- TOMM5 (translocase of outer mitochondrial membrane 5)
- TPD52 (tumor protein D52)
- TPM2 (tropomyosin 2)
- TRAF4 (TNF receptor associated factor 4)
- TRIAP1 (TP53 regulated inhibitor of apoptosis 1)
- TSPYL2 (TSPY like 2)
- TYSND1 (trypsin like peroxisomal matrix peptidase 1)
- UBE2A (ubiquitin conjugating enzyme E2 A)
- UBE2E2 (ubiquitin conjugating enzyme E2 E2)
- UBE2N (ubiquitin conjugating enzyme E2 N)
- UBQLN1 (ubiquilin 1)
- UBQLN2 (ubiquilin 2)
- UBQLN4 (ubiquilin 4)
- WASHC3 (WASH complex subunit 3)
- YAP1 (Yes1 associated transcriptional regulator)
- ZBED2 (zinc finger BED-type containing 2)
- ZBED4 (zinc finger BED-type containing 4)
- ZBTB12 (zinc finger and BTB domain containing 12)
- ZBTB6 (zinc finger and BTB domain containing 6)
- ZDHHC2 (zDHHC palmitoyltransferase 2)
- ZNF114 (zinc finger protein 114)
- ZNF250 (zinc finger protein 250)
- ZNF444 (zinc finger protein 444)

Down-regulated or lower (145):
AASDH, ABHD17C, ABHD2, ADAT1, AKTIP, ANKIB1, ANKRD22, AP1S2, ASB1, ASB7, BBS1, BLOC1S3, BLOC1S6, C2CD2L, CA8, CASKIN1, CCDC14, CD55, CDC42EP3, CDCA7, CDPF1, CEP295, CEP83, CMIP, CNTRL,
CREB3L2, CSNK1G3, CST6, CXXC5, CYP4F22, DBNL, DCLRE1B, DEPDC1, DEPDC1B, DRC4, ENTPD2, ERGIC2, EVI5L, EWSR1, EZH1, F5, FAM234B, FAS, FBRSL1, FKBP1A, FURIN, GINM1, GPANK1, GPBP1L1, GPN3,
GRK5, GUK1, HM13, HSD17B7, HSH2D, HUS1, IFRD1, IGFBP3, IL27RA, IQSEC2, KLHL15, LAPTM4A, LEPROTL1, LRP10, MDM2, MED26, MLST8, MYADM, MYT1, N4BP3, NABP2, NACC2, NAT14, NEIL3, OBSL1,
OGG1, ONECUT2, OVCA2, PCGF3, POLR2J, POP5, POTEI, PPM1H, PPM1L, PPP1R14C, PPP3CC, PRKCG, PRR3, PTGS1, PWWP3A, RABIF, RARA, RIN3, RNASEH1, RUNX3, SCAPER, SCRN3, SEPHS2, SERINC5, SERPINC1,
SEZ6L2, SHMT2, SINHCAF, SLC38A12, SLC38A7, SLC67A1, SNX16, SON, SP1, SP110, SP2, SPIDR, SPIN4, SRSF8, SUV39H2, TDG, TEN1, THAP1, THSD4, THUMPD2, TMEM192, TMEM245, TMEM68, TMUB2, TNKS2,
TNNI3K, TP53I11, TTC3, TTC33, TTLL4, TTN, TUBB4A, UBXN8, ULK1, VAMP4, VCF1, VEZT, VGLL4, VMA12, WDR83, ZBTB44, ZGRF1, ZNF275, ZNF445, ZRSR2
